Lysosome Independent Tfeb Inhibiting GSE139203 1
Homo sapiens, Enrichr library RNAseq Automatic GEO Signatures Human

Study: GSE139203
Set type: genes differentially expressed between conditions of a GEO RNA-seq study

Up-regulated or higher (250):
AAGAB, ACTBL2, ADIPOR1, ADM, AFAP1, AK4, AKR1C1, AKR1C3, ALDH16A1, ANGPT1, ANGPTL2, ARL1, ARRDC3, ATG12, ATG4A, ATP1A1, B3GNT9, BANF1, BDKRB2, BIVM-ERCC5, BMF, BOD1, C11orf71, C12orf57, C2CD2,
C6orf120, CCDC71L, CCDC80, CCNC, CD99L2, CDK19, CDKN1B, CENPBD1P, CEP170, CIRSR, CMAHP, CMBL, CNDP2, CNOT7, COL4A5, COL6A1, COL8A1, COQ7, CREBL2, CRTAM, CTB-50L17.10, CUL7, CWC15, CYB561D1, CYB5D2,
CYRIB, DDX18, DENND6A, DEPP1, DERL1, DNER, DPY19L1, DPYSL3, DRAM2, DYNLT3, DYRK1B, EIF3B, ELOA, ELOF1, EPB41L1, ERAP1, ERCC5, ESYT2, FAM32A, FBXL2, FURIN, GABPA, GALNT11, GAS2L1, GATC,
GBP2, GGCX, GOPC, GPATCH3, GPR137B, GRB10, GRK5, GSN, GTF2F2, H1-10, HELZ2, HEXIM1, HMBOX1, HNRNPH2, HS3ST1, HTR7P1, IAH1, IFFO2, IGFBPL1, ISOC1, ITM2B, ITPKC, JAG1, JARID2, KAT5,
KBTBD4, KHNYN, KLF2, KMT5B, KSR1, LARP4, LDLRAP1, LDOC1, LHFPL2, LIPG, LTBP1, MAP2K4, MAPK1IP1L, MAPKAP1, MARCKS, MARVELD1, MBD4, MBTPS1, MCL1, MCRS1, MED21, MED28, MET, MINDY1, MKNK2,
MLEC, MOK, MSANTD3-TMEFF1, MTF2, MTRF1L, MXD4, NCBP2AS2, NDRG1, NEDD9, NEU1, NGRN, NIPSNAP2, NRAS, NRBP1, NRP1, NSMF, ORAI3, PABIR1, PARVA, PDCD6, PDIA4, PDLIM5, PINK1, PIP4K2A, PLAAT4,
PLAG1, PLS3, PLSCR4, POLD4, PPFIBP1, PPIE, PPL, PSEN1, PTPMT1, PTPN1, PYGO2, RAB27A, RAB27B, RAB7A, RAD54L2, RANBP10, RASSF4, RBFOX2, RBL2, RCC2, RCHY1, RHOB, RHOV, RNASET2, RNF144A,
RPTOR, RSPH3, RTCB, SCAF1, SCG2, SEC62, SEMA3C, SENP6, SERPINA5, SHISA2, SLC31A1, SLC35D1, SLC35D4, SLC36A1, SLC39A9, SLC40A1, SMAP1, SMURF2, SMYD2, SNX30, SOCS7, SOX13, SOX4, SPCS3, SPG21,
SPRED1, SPTLC2, SS18L1, STAG2, STMN1, STX12, TACSTD2, TADA2B, TADA3, TAPT1, TBCC, TEX261, TFAP2C, TK2, TMEM250, TNC, TNFRSF11B, TOMM20, TRAPPC2, TRDMT1, TRMT112, TRUB2, TSEN15, TSPYL4, TUBA1A,
TUBB3, TULP3, UBE2L3, UBE2R2, UBE2V1, UBOX5, UBQLN2, UNC119B, VAMP7, VASN, VGLL4, WDR1, WDR5B, WSB1, WWTR1, XXYLT1, YBX1, YPEL3, ZBTB45, ZCCHC3, ZNF12, ZNF467, ZNF48, ZNHIT6, ZSWIM4

Down-regulated or lower (250):
ABCB10, ABCC1, ABCG2, ABHD3, AKAP19, AMPD3, ANAPC1, ANKRD13A, ANKRD13B, ARL4A, ASAP1, ASB1, ATAD3B, ATF3, AXL, BAZ1A, BIRC3, BLTP3A, BMAL2, BRPF1, BTG3, CAD, CALM1, CCN1, CCNB2,
CCNE2, CCNYL1, CCT5, CCZ1, CCZ1B, CDCA2, CDCA7, CDKL1, CDV3, CENPU, CEP128, CEP85, CGN, CHRNB1, CIP2A, CLGN, CLMP, CLSPN, CSNK1G3, CTNNBIP1, CXCL8, DDAH1, DDX31, DGKD, DHX35,
DIXDC1, DLK2, DNMT1, DPF3, DPH2, DSC2, E2F8, ECI2, ECT2, EEF2KMT, EFR3B, ELAPOR1, EMSY, ENTPD3, ERRFI1, ERVMER34-1, ESRP2, EVA1C, EVI2B, EXO1, EXOSC2, FADS3, FAM111A, FAM86C1P, FBXO5,
FHOD3, FLII, FLNC, FOS, FOSL1, GAS2L3, GCH1, GEM, GK, GMPR, GRAMD1C, GSPT1, GTF3A, HCCS, HDAC9, HDHD2, HKDC1, IGF2BP2, IGFBP3, IL6, IQCB1, JUN, KBTBD2, KIF23, KLHL23,
LARP1B, LBR, LRRC20, LRRC8B, LRRC8C, LRRCC1, LRRFIP2, LSG1, MAN1A2, MAP4K5, MAPK8, MBNL2, MBTPS2, MCAM, MCM3, MCM8, MDM2, ME2, MELK, MIGA2, MTDH, MTHFD1, MTSS2, MYBL2, NDC1,
NDEL1, NEMP1, NFIX, NOCT, NR4A3, NSMAF, NUFIP2, NUP153, OCLN, OSBPL6, PAICS, PAIP2B, PASK, PATZ1, PBDC1, PDCD11, PHF20, PIP5K1A, PLB1, PLEKHA6, PLK4, PLS1, POLR1G, POM121, POM121C,
PPP1R12A, PPP1R15A, PRDM5, PRMT3, PTAR1, PTP4A1, PUS1, PYGL, R3HDM1, RAB15, RAD17, RAD51, RAD54L, RADX, RANBP9, RBBP8, RBM10, RCAN1, RFX2, RIMS2, RIN1, RIPOR1, RMC1, RP11-420K14.2, RRM2,
RWDD4, SANBR, SCD5, SECTM1, SEMA6B, SEMA7A, SENP2, SEPTIN11, SGK3, SGMS2, SGTB, SLC18B1, SLC1A5, SLC22A5, SLC25A19, SLC7A11, SLX4IP, SMC4, SMC6, SMIM30, SNAPC1, SOCS3, SPAG5, SPDEF, SPHK1,
SRPK1, SRSF4, SRXN1, SSX2IP, STIL, STK39, SUSD3, SVIP, TBC1D31, TENT5B, TFEB, THAP6, TIMELESS, TIMM9, TJP2, TLCD1, TMEM120A, TMEM144, TMEM14A, TMEM156, TMEM38B, TMPO, TMPPE, TNFRSF10A, TNFRSF12A,
TNS1, TRABD2A, TRAF4, TRAPPC6B, TRIM16, TRIM16L, TRIM36, TRIM37, TSPAN12, TUBE1, TUFT1, TWF1, TYRO3, UBE2D4, USP48, UTP15, VOPP1, YBX3, ZCCHC8, ZDHHC13, ZDHHC3, ZFP90, ZNF286A, ZNF644, ZWILCH
